Gene set: AE-06-JY57_0.1uM
Species: Homo sapiens
Database: Harmonizome dataset NIBR DRUG-seq U2OS MoA Box Gene Expression Profiles
Description: Dose=0.1uM, Argyrin B, Inhibitor of mitochondrial translation targeting GFM1 (Novartis, 9940787)
Link: https://pubchem.ncbi.nlm.nih.gov/compound/9940787
Set type: drug perturbation
Association: gene-drug perturbation associations by differential expression of gene following drug perturbation
Measurement: gene expression by RNA-seq

Increased expression (40):
- THOC6 (THO complex subunit 6)
- CSNK2B (casein kinase 2 beta)
- TUBB (tubulin beta class I)
- DTYMK (deoxythymidylate kinase)
- TMEM147 (transmembrane protein 147)
- RHOG (ras homolog family member G)
- HSPB1 (heat shock protein family B (small) member 1)
- SNRPB (small nuclear ribonucleoprotein polypeptides B and B1)
- KRT81 (keratin 81)
- DDIT4 (DNA damage inducible transcript 4)
- VPS28 (VPS28 subunit of ESCRT-I)
- REPIN1 (replication initiator 1)
- CLTA (clathrin light chain A)
- APRT (adenine phosphoribosyltransferase)
- GAPDH (glyceraldehyde-3-phosphate dehydrogenase)
- MLF2 (myeloid leukemia factor 2)
- HSP90AB1 (heat shock protein 90 alpha family class B member 1)
- MAGED1 (MAGE family member D1)
- TIMM44 (translocase of inner mitochondrial membrane 44)
- BLVRB (biliverdin reductase B)
- IFITM3 (interferon induced transmembrane protein 3)
- TAGLN (transgelin)
- EIF4EBP1 (eukaryotic translation initiation factor 4E binding protein 1)
- LMNA (lamin A/C)
- PLEC (plectin)
- NT5C (5', 3'-nucleotidase, cytosolic)
- COX8A (cytochrome c oxidase subunit 8A)
- CPA4 (carboxypeptidase A4)
- HMGA1 (high mobility group AT-hook 1)
- SELENON (selenoprotein N)
- CD151 (CD151 molecule (Raph blood group))
- ADRM1 (ADRM1 26S proteasome ubiquitin receptor)
- EIF5AL1 (eukaryotic translation initiation factor 5A like 1)
- MAPK12 (mitogen-activated protein kinase 12)
- RPL41 (ribosomal protein L41)
- ARHGEF39 (Rho guanine nucleotide exchange factor 39)
- SSR4 (signal sequence receptor subunit 4)
- BOP1 (BOP1 ribosomal biogenesis factor)
- KRTDAP (keratinocyte differentiation associated protein)
- LCMT1 (leucine carboxyl methyltransferase 1)

Decreased expression (21):
- DHRS2 (dehydrogenase/reductase 2)
- RPL11 (ribosomal protein L11)
- RPL26L1 (ribosomal protein L26 like 1)
- NME1-NME2 (NME1-NME2 readthrough)
- KANK2 (KN motif and ankyrin repeat domains 2)
- RXYLT1 (ribitol xylosyltransferase 1)
- GNPAT (glyceronephosphate O-acyltransferase)
- SRSF9 (serine and arginine rich splicing factor 9)
- COX7C (cytochrome c oxidase subunit 7C)
- NFKBIA (NFKB inhibitor alpha)
- CCDC167 (coiled-coil domain containing 167)
- EEF1D (eukaryotic translation elongation factor 1 delta)
- ID1 (inhibitor of DNA binding 1)
- NDUFS1 (NADH:ubiquinone oxidoreductase core subunit S1)
- ACTG1 (actin gamma 1)
- BUB1B (BUB1 mitotic checkpoint serine/threonine kinase B)
- ATRX (ATRX chromatin remodeler)
- TMEM41B (transmembrane protein 41B)
- GOLGB1 (golgin B1)
- RRM2 (ribonucleotide reductase regulatory subunit M2)
- MRPL13 (mitochondrial ribosomal protein L13)
